CPC009 A375 6H-BRD-K18724229-10.0
Homo sapiens, Enrichr library LINCS L1000 Chem Pert

Set type: genes differentially expressed after treatment with a drug or compound
Resource: https://clue.io/

Up-regulated or higher (25):
ADCY9 ADRA1A APOE ASGR1 ATP6V1F BTF3P11 CD1B DAP DDB2 DGCR6L DRD1 ELK1 GNL3L GYS1 ITPR1 LRP3 MAP2K2 MEIS3P1 NCR3 NR1H2 NSUN6 TALDO1 TANC2 TBC1D9B TUBB6

Down-regulated or lower (29):
- AKT1 (AKT serine/threonine kinase 1)
- ALDH18A1 (aldehyde dehydrogenase 18 family member A1)
- ANK1 (ankyrin 1)
- AOX1 (aldehyde oxidase 1)
- ARHGAP28 (Rho GTPase activating protein 28)
- ARL2BP (ARF like GTPase 2 binding protein)
- ASPN (asporin)
- ASS1 (argininosuccinate synthase 1)
- ATRX (ATRX chromatin remodeler)
- BTBD7 (BTB domain containing 7)
- CALM1 (calmodulin 1)
- CAPZA2 (capping actin protein of muscle Z-line subunit alpha 2)
- CCL5 (C-C motif chemokine ligand 5)
- CDKN2D (cyclin dependent kinase inhibitor 2D)
- CRB1 (crumbs cell polarity complex component 1)
- CYP1A1 (cytochrome P450 family 1 subfamily A member 1)
- DLD (dihydrolipoamide dehydrogenase)
- EHMT1 (euchromatic histone lysine methyltransferase 1)
- FGA (fibrinogen alpha chain)
- GRB10 (growth factor receptor bound protein 10)
- HAVCR1 (hepatitis A virus cellular receptor 1)
- IDH2 (isocitrate dehydrogenase (NADP(+)) 2)
- JUN (Jun proto-oncogene, AP-1 transcription factor subunit)
- KIF14 (kinesin family member 14)
- LMF2 (lipase maturation factor 2)
- NPEPL1 (aminopeptidase like 1)
- RREB1 (ras responsive element binding protein 1)
- SH3BP5 (SH3 domain binding protein 5)
- TCEA2 (transcription elongation factor A2)
